# Ovol1 KO mouse GSE55071 sample 2560

Organism: Mus musculus
Source: Enrichr library Gene Perturbations from GEO
Set type: genes differentially expressed after knockdown, knockout, mutation or overexpression of the named gene
Resource: http://www.ncbi.nlm.nih.gov/geo/

Up-regulated or higher (290):
Gpx8, Rn18s, Hsd17b7, Ca13, Birc6, Atf2, Srrm2, Defb14, Mir719, Cd24a, Prl2a1, Pura, Ifnar2, Serpinb10, Rbm3, Defb1, Phxr4, Lypd3, Frrs1, Clu, Tpt1, Hnrnpl, Rps26, H19, Rpl41,
Nfib, Mall, Sigmar1, H4c9, Ccdc68, Dynll1, 4632427E13Rik, Ahr, Snora73a, Eeig2, H3c10, Sumo2, S100a10, Grina, H2ac23, CLCA4, H2bc23, Ldha, Erdr1x, Nxf1, Mm2pr, Palmd, H4c3, Rn7sk, Ddx5,
H3f3b, Cpeb2, Kctd1, Slc9a1, Hnrnpd, Stfa3, H4c2, Ssbp2, Errfi1, Pgam1, Atp1b3, Pgk1, Rpl38, Rdh10, Sprr2a2, Ptma, Mt2, Phf5a, Samhd1, Klk10, Atp6-ps, Krt19, Plbd1, Orm1, Srebf2,
Uqcrb, Ecm1, Sun2, Lratd1, Myc, Bcl2l11, Zdhhc5, H3c11, Tuba1b, Atp1a1, H4c6, Serpinb6a, Mal2, Ptgr1, Txn1, Atp5mk, H1f5, G930009F23Rik, Anxa2, Ifitm2, Dync1h1, Prrc2c, Snapc3, Sostdc1, Cdc42,
Rpl39, Nrarp, Slc39a8, Zfp36l2, Ep300, Peg3, Ggh, Cox20, Pkp4, Lamp2, Acadl, Crebbp, H2ac18, Rn4.5s, Tyrp1, Atp5mc3, Hspa1b, Pnp, Pllp, Rps7, Morrbid, Lgals3, Ywhah, Igfbp3, H2bc8,
Rrm2, Nipal2, Tnfrsf22, Nrep, Snora61, H2ac10, Akr1c18, Snora23, Krtdap, Sdc4, H2ac7, Snora52, Scd2, St3gal4, Tra2a, Tnfrsf23, H2ac19, Gchfr, Hnrnpu, Huwe1, Trir, A130014H13Rik, H3c2, Macf1, Barx2,
Cnfn, Psca, Psmb4, Krt5, D17H6S56E-5, Krt6b, Socs2, Tuba8, H3c6, Sfpq, Gm15466, Stfa1, Id2, Cd2ap, mt-Co2, Wfdc5, Cers2, Cltb, Lgals7, Ppp1cc, Ly6d, Ptprj, Klk6, Gm6682, Slpi,
H3c3, Nop10, Cd9, Tuba1c, Prelid1, Prune2, Vdr, Dct, Tlcd3a, Klf10, Slc8b1, Serpinb2, Ldb1, Fabp5, Fam162a, Krt17, Myl12b, Fth1, Gm10653, Anxa1, Fads2b, Tmem45a, Ly6g6c, Hsp90ab1, Dhx9,
Dhrs9, Snx1, Snora7a, H3c14, Sarnp, Nbea, Rps6, Tacstd2, Antxr1, Mapk1ip1l, Adgre5, Dnase1l3, Krt15, Clint1, Malat1, Igf2, Il6st, Krt14, H2ac15, Rmrp, Ahnak, Acaa2, Xist, Slc25a3, BC100530,
Degs1, Eif2s3x, Cnep1r1, Igf1r, Cyb5r3, Arid1a, Atp6v0c, Upk1b, Esrp2, Serpinb11, S100a11, H2bc13, Ndst1, Pcna, Ephx3, Bst1, HIST1H2AP, Sack1a, H2bc7, Kmt2a, Cox7c-ps1, Polr2f, Igf2r, Gm6548, Nfat5,
Pthlh, Naa20, Slc38a2, Son, Asprv1, Rpl10, Hnrnpa2b1, Aqp3, Hspa8, Them5, H2bc9, Larp1, Notch2, Msrb3, Stom, Lrrc26, H1f3, Stat3, Ctdsp2, Mt1, Pmp22, Mki67, Hnrnpk, Fam177a, H3c8,
H2ac21, Crabp1, Npm1, Nptn, Ceacam1, Snora73b, Aldh3b3, Alcam, Steap4, Eif4a1, Emp1, Pfn2, Uba52, Atp7a, Ifi211

Down-regulated or lower (310):
Nupr1, Pkp1, Ly6m, Nabp2, Hmox1, Plaur, Ndrg1, Lce1h, Olfm2, Ndrg2, Sprr2e, Fn1, Klk7, Ehd2, Sprr2f, Cbr2, Rnf39, Sprr2j-ps, Hsp90b1, Actn4, Cpm, Iars1, Plcxd1, Tmprss11e, Thbs1,
Rras, Trp53inp2, Oser1, Gabrp, Psap, Rab7, Ctsl, Map6, Mapk3, Sat1, Abca12, Lgalsl, Ppdpf, Rpl18, Prdx6, Acp3, Gadd45b, Kdm5d, Msn, Hrnr, Cd68, Dhrs1, Arl1, Necap2, Eif6,
Nt5e, Nccrp1, Trib3, Tnc, Cav1, Sncg, Porcn, Fdps, Pck2, Tmem43, Rpl11, Scpep1, Snord57, Plin2, Apoe, Ero1a, Psapl1, Srpra, Pik3c2a, Hspa9, Fuca2, Ermp1, Sel1l, Ostc, Nit1,
Gsdma, Chac1, Lman1, Stard5, Dgka, Papss2, Bex3, Il36rn, Eif2s3y, Aplp2, Cald1, Arih1, Sprr2i, Fah, Ghitm, Mal, Cnn1, Litaf, Pim1, Yif1b, Cpa4, Capn2, Aldh18a1, AU018091, Asns,
Prnd, Tgfa, Sts, Nppb, Basp1, Tex264, Ddit3, Coro1b, Trnp1, Ezr, Krt18, Fhl1, Ptgs2, Itga3, Slc3a2, Dsc3, Psat1, Leprotl1, Rny3, Tecr, Fhl2, Gpr137b, Lce1a1, Krt8, Stx6,
Lce1e, Gabarapl1, Gm3579, Slc39a10, Slco2a1, Tgm1, Igfbp7, Mir207, Otub2, Gadd45a, Rps19, Herpud1, Nars1, Atp6v1a, Ckmt1, Gprc5a, Epn3, Parva, Sprr1b, Cd81, Moxd1, Krtcap2, Rhbdd1, Anxa11, Rps29,
Nt5dc2, Tigit, Efemp1, Rnasek, Dcun1d3, Lipg, Hspa5, Lgals9, Ralb, Krt23, Krt80, Cnn3, Pla2g4a, Hyou1, Pmaip1, Rnf227, Fads3, Smpdl3a, Alox12b, Tagln, Epgn, Rnf141, Lcn2, Terc, Ctsz,
Sec61a1, Sdf2l1, Pi4k2a, Slc7a5, F3, Ubl3, Mr1, Atp5mc1, Tmem126a, Acta2, Phgdh, Sppl2a, Aif1l, Aldh7a1, Itgb1, Lce1c, Angptl2, Sema7a, Gstp1, Mapk13, Rnase1, Ndel1, F2rl2, Ldlr, Anxa9,
Phyhd1, Calu, Got1, Psph, Rars1, Plk3, Ly6f, Ddx3y, Sprr2d, Wfdc2, Ccn1, Cnn2, Clic3, Lss, Efna3, Kprp, Mthfd2, Pdia4, Map1lc3b, Nfe2l1, Lce1i, Kcnk1, Crct1, Ndufs8, Pls3,
Slc31a2, Cavin3, Morn4, Htra1, Fscn1, Inhba, Anxa5, Rab10, Hexa, Pawr, Slc7a3, Reep6, Myl9, Rps16-ps2, Ccnd1, Mvb12a, Napa, Pgap2, Sprr2g, Anxa3, Eprs1, Serpinb6b, Sema3c, Lynx1, Trex2,
Gars1, Rs5-8s1, Mapk6, Gclc, Rsu1, Zfand6, Slc6a14, Slc25a1, Cldn6, Tob1, Slc48a1, Slc6a9, Il1a, Rock2, Smdt1, Lamc2, Niban1, Prnp, LHFP, Myo1d, Prss8, Cap1, Srm, Zfand2a, Phf10, Lrrn4cl,
Rhog, Arhgdib, Mien1, Sike1, P2rx2, Nipal4, Lncenc1, Rmnd5b, Phlda1, Edem1, Tmsb10, Cdsn, Acot2, Ssr3, Krt7, Adm, Pcyox1, Rnf223, Slc25a48, Lypd5, Dusp14, Lce1g, Irak3, Tceal9, Yars1,
Ckap4, Cth, Glrx, Sh3bgrl, Igfbp2, Ddit4, Fkbp9, Ccn2, Sirt2

Study: GSE55071
